Set: RIPPLY3
Species: Homo sapiens
Database: Harmonizome dataset CM4AI KOLF21J CRISPRi Gene Perturbation Atlas
Description: ripply transcriptional repressor 3.  (NCBI Entrez Gene Database, 53820)
Set type: gene perturbation
Association: gene-gene perturbation associations by differential expression of gene A following perturbation of gene B
Measurement: gene expression by RNA-seq

Increased expression (226):
C9orf50, ALPK2, OR2T8, CD300A, NR4A3, KCNK7, SH2D4B, FXYD3, ITIH6, ZNF492, BCAS1, GPRC5D, ERAS, GPR75, KCNG2, NDRG1, ACKR3, MESP1, SLC17A8, ANKRD55, IHO1, GALNTL5, OVCH1, LGALS2, NPPA,
SMIM38, SLC22A10, LILRA5, AGTR1, RGPD4, FAM229A, TTLL2, FER1L6, KIF2A, SLFN11, FRMD7, FPR1, ATP6V1B1, PNMA5, NPFF, LGI1, PRLHR, FGD2, HCRTR2, CCL3L3, C11orf87, DLL4, PLCH2, SLC16A8, KCNJ9,
PDZD9, OTUD6A, TM4SF1, TM4SF5, HAS1, IGFL3, NPPB, BSX, FAM167A, TSGA13, PVRIG, DRC5, FYB1, SQOR, AVPR1A, FMO3, LMNTD1, ABCC12, SMPX, BDKRB2, MIOX, IMPG1, DERPC, HTD2, TEKTL1,
TBC1D3I, LITAFD, LRRC8C-DT, TMDD1, CFAP97D2, SPAAR, C20orf204, CFAP206, GK3, ARMCX5-GPRASP2, UBE2QL1, PTP4A1, VIT, PCDHB11, PTPRH, POMC, GUCY1A1, COX7A1, IL36G, IZUMO4, PTTG2, ULBP1, TLR6, SYT15, DYNAP,
HNF1B, GPR83, FGFBP2, PTH, PGA5, KLRF1, GZMA, TLR4, LOC390937, SEZ6L, GLOD5, CLRN2, GRK1, KLHL1, EDN2, OXGR1, APLNR, CTAGE9, GP1BB, GBA3, GABRD, CYBB, CIDEC, LPAR5, CACNA2D4,
PIK3R6, BPIFC, GOLGA6C, NPFFR1, SERINC4, GOLGA8N, GJC2, LMX1A, PLA2G2F, LHX2, PENK, IP6K3, DMRT1, SAMD7, SAMD9, PLA1A, FAM209A, EMP1, CCDC27, ALDH3B2, IL36R, FASTK, NSG1, MMP12, R3HDML,
SP5, SPX, C2orf78, OTOP2, EYA4, CCDC83, WFDC13, PODN, SNAI2, RASGRF2, NPR3, DHRS9, NMUR1, GHRH, KCNK16, RFX6, RP1, CHRDL2, CRYGA, HES2, NLRP6, DIO1, KRT222, CA7, MCCC1,
SYT3, HAGHL, SPEN, BTN3A1, CD55, HS6ST1, SLFN12, CLCN4, HIPK3, RASSF1, GOSR1, MGRN1, CMC1, WDFY2, CLDN5, CHIT1, RARS1, PROK2, LRP10, CAMSAP1, DMTN, ABI3, CD38, DHX15, RORB,
SYCE1L, GREP1, RUVBL1, SESN3, FAM162A, CNOT7, TMEM278, MLXIP, CA11, ATXN2, C12orf42, CLCN2, MCTP2, KDM8, CDC16, UCKL1, SEPTIN3, PA2G4, OTUB2, C1orf159, PIGV, NPAT, PLA2G3, SLC66A1, DDX49,
HP1BP3

Decreased expression (127):
CER1, TGFB3, PCDH17, NCR3LG1, ZNF547, CD36, MSANTD1, PRSS53, PLA2G4B, ABCB4, PRRT3, LECT2, DDAH2, PRDM1, PITX1, AHNAK2, GPR22, SEMA7A, TTLL13, CMTM2, TAFA1, KLLN, UCN, GNRH1, LRRC55,
KCNJ8, TNFSF10, SMIM35, GADL1, TMEM236, CYP3A4, KLKB1, FABP12, SMO, GUCY2F, DDX60, SMIM23, SLC36A2, EFCAB9, ARHGEF37, SMPD3, ZCCHC18, ERICH6B, ORM2, TAF4B, HIGD2B, CCDC154, DPRX, STK32A, CPTP,
URB2, MROH9, PTBP3, DDX60L, GK5, ADAM32, PHF8, DGLUCY, LGALS3, SLC49A3, OTOGL, PRR14, ZNF772, ANKRD27, DYNC2I1, SHOX, GPER1, XRRA1, NUMA1, THRA, XPO4, RASA1, SERPINH1, FOXI3, RNF112,
CYP46A1, ORC5, SYT9, DFFB, SDAD1, SKIC3, ZER1, RAB5IF, NPIPA7, SLC13A5, DSCAML1, CYP2B6, IRGQ, PANX1, ADM, MAD2L2, PROKR2, CFAP53, SLC7A8, ZNF660, SPIN1, NDRG3, FGD6, SAMD4A, DUS2,
TMCO1, PLEKHA4, LY75, FUT9, VRTN, RNF25, ORC2, SYDE2, MRPL46, COX6B1, TMEM170A, KLHDC9, NRXN2, TIMM23B, CTTN, TRPS1, TFDP1, CLCN3, TMEM263, TRERF1, ZNF518B, ERI3, ARHGEF3, ARRB2, PPP1R26,
FYCO1, N4BP1
